# GSE143212 1 V 3 BLEOMYCIN MOUSE

Organism: Mus musculus
Source: Enrichr library RummaGEO DrugPerturbations 2025
Set type: genes differentially expressed after treatment with a drug or compound
Resource: https://rummageo.com/

Down-regulated or lower (14):
Pebp4, Dusp29, Pwwp3b, Lsamp, Adamts13, Scn4a, Capn8, Krt6a, Dao, Tbx19, Pdzrn4, Akap14, Dnah3, Lgals12

Study: GSE143212
